Organism: Homo sapiens
Source: Enrichr library RNAseq Automatic GEO Signatures Human
Set type: genes differentially expressed between conditions of a GEO RNA-seq study

Up-regulated or higher (250):
SPTLC2 CYP8B1 GC SLC31A1 GLT1D1 ACVR2B AKR1C5P ZW10 SAA2 FCN3 C3 TDO2 AHSA1 AL135787.1 CYP2C19 CYP2C8 HIF1A ANG INS-IGF2 GASK1A SPCS1 NR5A2 NOP9 C8B FGG
RP11-407N17.3 TXNDC16 MARCO NNMT SAA1 CYCS ST6GAL1 SOS2 DAD1 SERPINA10 SLITRK3 DTD2 AC096949.1 CASP4 EIF2S2 ARHGEF12 FERMT2 GOT1 PON3 MAT1A ORM1 CYP2C9 LIPA COL6A6 SEL1L
FGB RNASE4 SLC22A1 SLC27A2 PLLP ABHD2 IFIT5 EIF2S1 ITIH1 PLEK2 CYP2B6 TMX1 MIS18BP1 SLC28A2 SLC1A1 MYCBP2 CHD8 RIMBP3C NEMF CPEB3 PALM2AKAP2 CFHR5 PLCG2 SLC30A1 ZBTB16
CCDC126 PLG NIN SUPT16H ZNF354B TMEM123 KCND3 GNPNAT1 CHURC1 GOLGA5 CYP1A2 PBRM1 DNAJB9 ADGRA3 SDHD GSTZ1 PAPSS2 EDNRB AKR1D1 NDRG2 WDR3 AVPR1A CTB-159G17.4 LGR6 RP4-608O15.3
KIAA0586 MIA2 ENTPD5 NTN1 SMOC1 GDF2 DST AC005086.3 AL358113.1 ARF6 HECTD1 SERPINA1 HSPA8 HSD17B6 SCFD1 STEAP4 C5 STON2 URB2 SYNE2 WDFY4 WDR74 HPX CR1 ITIH4
GCLC H1-4 SOCS4 NRSN1 UGT1A4 SACK1A GPHN ALDH6A1 SLC39A9 APPL1 CPB2 SLC38A4 ADGRG6 EXOC5 PLS1 DCAF11 TSHR STRN3 GBA3 H4C5 C4BPA ARHGAP5 CP PCNX1 HPGD
DNAJC3 ACAT1 SAA2-SAA4 SNRK RP11-903H12.5 XDH LRP10 BCO2 ASTE1 G2E3 CIDEB AMOTL1 ARID3C CX3CR1 LPGAT1 TRPM8 ZSWIM1 SRPRB PSMC1 RBM7 RP11-400G3.5 NID2 COPG1 AP5M1 FANCM
TMED5 PPP1R1A PLA2G10 ABCB11 SIPA1L1 PPEF2 GCH1 SLC10A1 CFHR4 KTN1 GTF2A1 CRP CPSF2 H4C3 PROX1 CXCR2 TPPP2 SRD5A2 PON1 PCK2 LPA ABCA1 SYNJ2BP CRHBP SDS
PNP GLS2 PPP4R4 LIFR NUGGC C6 RPL36AL TMED10 KNDC1 HEATR5A PRKCH IDE SHMT1 ALAS1 HSPA5 DNM1P47 RP11-468E2.1 PPM1A IL1RAP RP11-1021N1.1 CYP2A6 FGA LGMNP1 MGAT2 SLCO1B3
ELOVL5 PTGER2 MTERF1 CIPC SERPINA6 PTGR1 ACOT4 DNAAF2 AOX1 MAN1A2 DPF3 TRIP11 MTHFD1 NAA30 CFHR3 PALS2 PAFAH1B2 RP11-345J4.3 NAMPT PYGL H2AC20 SGPP1 MATCAP2 SUGT1 CYP2C18

Down-regulated or lower (250):
AARSD1, AC093838.4, AC138969.4, ADGRG1, AF011889.5, AMDHD2, ANO8, AP1AR, AP3M2, APOO, ARAP3, ARHGAP4, ARID3A, ARID5A, ARL2BP, ARRDC2, ASB1, ATG4B, ATP6V0C, ATRAID, ATXN7L2, BAIAP3, BBS2, BRD1, BRD4,
C19orf25, CAPN3, CARD10, CARHSP1, CBX4, CCDC34, CCDC97, CDH11, CDIP1, CELSR1, CENPT, CH17-5A7.1, CHTF18, CIAO2B, CIAPIN1, CLCN7, CMTM3, CNNM4, CNOT11, COL11A2, COLGALT1, COQ9, CSNK2A2, CTD-2369P2.12, CWC25,
CX3CL1, CYGB, DCAF15, DDA1, DDX11, DDX39A, DKK3, DLK1, DOK4, E2F4, ECI1, EDC4, EIF5B, ELOB, EME2, ENKD1, EOLA1, ESM1, FAHD2B, FAM193B, FAM234A, FAR2, FBL, FHL2, FHOD1,
FIGN, GDF15, GLIS2, GLYR1, GOLGA8A, GPC3, GPR108, GRAMD1A, GTPBP3, GYG2, HCFC1R1, HDAC10, HGSNAT, HOMER3, HSDL1, IGF2BP2, IGSF8, IL32, INPP5E, ISYNA1, ITGB2, ITGB4, JAK3, KIF22, KIFC3,
KLRK1, LDOC1, LGALS3BP, LMTK1, LOXL1, LUC7L, MAGED4, MAGED4B, MAP4K4, MAPK12, MAPK8IP3, MAPKBP1, MAST3, MATCAP1, MAZ, MCRIP2, METTL26, MFNG, MLLT1, MMP15, MRPL15, MRPL28, MRPL34, MT-ND1, MT-ND2,
MTA3, MTERF4, MTRNR2L10, MTRNR2L11, NCK2, NDUFA6, NHERF2, NINL, NOTCH1, NOTUM, NPIPA1, NPIPB11, NPNT, NPW, NQO1, NRSN2, NSMCE1, NSUN5P2, NUTF2, ORAI3, PALD1, PAQR7, PAQR8, PAXX, PCGF2,
PCMTD2, PDLIM7, PEA15, PGLS, PHF19, PIK3R2, PKD1, PKDCC, PLVAP, POLR2C, PPL, PPP2R3B, PPT2, PRR12, PSMB10, PTP4A3, QTRT1, R3HDM4, RAB40C, RANBP3, RASGRF2, REXO1, RHBDF2, RHBG, RHOT2,
RIPOR1, RNF207, RNF44, RNPS1, ROGDI, RP11-1212A22.4, RP11-22B23.1, RP11-231C14.4, RPL18A, RPUSD1, RRAS, RTL8A, RUSF1, SAMD1, SERTAD3, SETD4, SETD6, SH3RF2, SHARPIN, SLC12A4, SLC7A6, SLC7A6OS, SMAD3, SMDT1, SNHG32,
SNX12, SOX18, SOX4, SPP1, SPRY1, SRRM2, SSBP4, STK11, STK11IP, STUB1, STX10, SYDE1, TAF15, TBL3, TCEA2, TCEAL1, TCEAL3, TELO2, TEN1-CDK3, THAP11, TMCO6, TMEM86B, TNFRSF12A, TRAPPC2L, TRIP10,
TRMT1, TRO, TTC31, UBALD1, UBAP2L, UBE2E3, UBXN11, UPF3B, USB1, WBP1, WDR83, XAB2, ZAP70, ZDHHC13, ZMIZ2, ZMYM3, ZNF205, ZNF211, ZNF213, ZNF263, ZNF304, ZNF358, ZNF418, ZNF419, ZNF586

Set: Egfr-Ddef1 Metastatic Unresectable Hepatoblastoma GSE89775 1
Study: GSE89775
